Set: CRCGN015_MCF10A_48H:C20
Species: Homo sapiens
Database: Harmonizome dataset Carcinogenome Chemical Perturbation Carcinogenicity Signatures
Description: mitoxantrone 3.33 um perturbation at 48 h in MCF10A (Carcinogenome)
Set type: small molecule perturbation
Association: gene-small molecule perturbation associations by differential expression of gene following small molecule perturbation
Measurement: gene expression by L1000 assay

Increased expression (1000):
CDPF1, WIF1, H2BC21, P4HTM, PRKRIP1, FHL2, SHFL, CSRNP2, ANKRA2, CALCOCO1, PRKCD, SPSB3, E4F1, IP6K2, GDI1, ORAI3, CIAO3, NOL3, RGL2, MADD, GRAMD1C, CTSO, FDXR, SYT17, VPS11,
TRIM62, ZNF671, ZNF821, FARP2, DDB2, STK25, WFS1, CIC, GOLGB1, COLQ, ATF3, HMGXB3, TTC17, HECTD3, EHD3, SSH3, SPINT1, TRIM45, UBE2Q1, CLCN7, SSPN, TRIM22, RTL8A, CNKSR1, HEY2,
FBLN2, ATG4B, UPK1A, DNAJB2, ACADVL, ARID5B, WHRN, MX2, YIPF1, NFS1, PICK1, CYB5R2, ZNF133, COL15A1, SPOCK1, DUSP6, CROT, LRIG2, TEX14, MAP4K3, RHBDF1, CRELD1, CDIP1, IQSEC2, CUL7,
ADAMTS9, SLC2A10, VPS39, METTL25B, PPP1R9A, ZBTB48, ITIH4, TERF2, KDM6B, DAPP1, SIN3B, SLC14A1, GPR162, SESN1, PIGV, GIGYF2, MEOX1, TEAD3, SCAP, PLA2G4C, BSDC1, NGLY1, CD2BP2, RTL8C, MLF2,
IL25, SNPH, PIWIL2, MYO15A, SHARPIN, PIK3IP1, ARID5A, TMEM140, TDRD12, GPR153, CYRIA, CMTR1, KATNIP, WASHC5, SUOX, APOL1, ITIH1, LUC7L, AP1G2, SIX6, ZNF514, ACKR3, PTBP2, MAGEA9B, ACP2,
UNC50, TSHZ2, SYNPO2, ING4, ZNF506, ZMIZ1, IRF6, ZNF212, CLSTN3, HAGH, ZNF446, HINFP, RSF1, PKDREJ, TMEM134, VPS8, AOC2, AHR, PIK3C2G, TRIL, HAO1, PHF21A, PAOX, ELF3, APBB3,
CD34, FBRS, SCN4A, STAG3, PLEK, SKI, NISCH, ZNF701, ZKSCAN7, ZBTB22, CACNA1D, THBS3, LIN37, SLC27A3, CLBA1, MYRIP, RAI2, AGAP4, CSAD, KRT23, ZNF415, JUP, TTC4, PLXNB2, IP6K1,
SCUBE2, CREB5, ZC3H12A, ZSWIM8, XPC, ZC2HC1A, CDK5RAP1, NFKBIE, SGSM2, RNF40, CPEB3, TNFRSF25, ADAM2, N4BP3, FAM174B, CD200, SLC9A5, KCNA10, OSBPL2, CDK5RAP3, EFNB1, ERCC3, CDCP1, SLITRK3, TRIB1,
FGF4, GAREM1, LRRC32, EIF2B4, ELMO2, ZNF304, CHRNA10, CCDC71, GABARAPL1, EFS, ZNF423, PCDHA10, TMEM40, IRF9, ETV7, SETD1A, FBXL12, DHRS2, TSHB, CCPG1, NSFL1C, BSCL2, CYP11B2, TRPV5, ACVR2A,
VPS16, ARFGAP1, TNFSF14, KCND1, LDOC1, NEIL1, CLDN7, DUSP8, SFMBT1, ABCC1, PLXNB1, TNFSF12, LY6G6F-LY6G6D, AMT, RTP4, STXBP5L, TMPRSS6, IRF7, TTC9, PCDHGB5, NR3C1, NTAN1, BICRA, OVOL2, EGFL6,
ADAM21, SLC6A1, ZBP1, GABARAP, SEMA5A, PLA2R1, FAM90A1, RHEX, LZTS3, FZD10, MMP27, IER5, AIPL1, CCNL1, GPRC5D, RANBP10, IFT70A, SCGB1D2, PHKA2, PPP2R5B, UBA7, KCNMB4, ZNF345, MXRA5, AMOT,
VPS37C, GPRASP1, AUP1, GRM5, KCTD2, CTSF, AIRIM, KIF26B, MARCHF2, USP29, B3GAT1, ACTR5, ADAMTS5, AEN, MRNIP, PLCB3, NBEAL2, CCNDBP1, GTPBP2, GSAP, ANO2, INTS3, CPE, EFNA4, TERF2IP,
SLC30A4, INTS11, AP5Z1, CDKL3, POMGNT1, LMAN2L, TUT1, CLEC4E, KLRF1, GSDMB, HERC3, PARP3, PLAG1, LAPTM4A, ALOX15, TBC1D10B, CD40, DHRS1, YPEL5, TXNL4B, AMPD2, TBX4, HPGD, PTH2R, PRSS22,
HBA1, TRIM33, SEMA3E, NIT1, CDH9, WDTC1, GRIN2B, AZGP1, SLC22A13, GTF2B, FGF12, MSL1, CAB39L, SLC8A2, ACTR8, BCORL1, CYP2C8, USP18, IL2RA, KLHDC2, ZNF250, LRRN2, BCL9, UNC13A, TMEM39A,
CFAP69, SLC6A5, C8B, EZH1, ADH1A, RUNX1T1, CFHR5, TRIM13, TRAFD1, ZFTRAF1, SPON2, MAGI2, FARP1, COL5A1, ITIH3, CPQ, IFNA7, SYN2, UGT2A1, CCL3L3, SDC3, ARHGAP8, GGA1, F9, MAP4K2,
TAS2R16, ABCC5, SDF2, ZNF34, MPPED1, QRICH1, WRNIP1, EDN1, SCGB2A2, NECAP1, USP53, TTPA, TMEM94, CFHR2, FSHB, DALRD3, ST3GAL5, PRH1-TAS2R14, BCO1, TMEM53, RAB4B, NR5A1, OR10H3, DCAF8, SLC35E2B,
SOX5, ADGRL4, PEX14, DOCK3, TAS2R1, CAMTA2, BHLHE41, INPP1, CDK20, SMAD1, ARMCX4, ZNG1A, KIAA0319, SRSF4, PTP4A3, KCTD13, MYD88, ZNF606, CRY2, PKD1, RIC3, TUFT1, GABRA4, CBX7, CDH12,
IFI6, ARMCX5-GPRASP2, CERS4, CUL3, JCAD, AGO4, RBPJ, SNED1, TERT, STYK1, TNFRSF6B, H2AC6, PLCH2, FAM131A, IFT27, NINL, OR12D3, POU2F3, NIPSNAP3B, BTBD8, IRF3, ABCA6, EFNA3, CLDN9, SLC6A16,
ACVR2B, FAM234B, TSC2, IDUA, ECHDC2, SLC49A3, GNA15, CHD8, MOGS, TFEC, KCNV1, CHST4, IFIH1, CALCR, OR3A3, TMEM254, EIF2AK3, RHOT2, RFPL3, LINC02210-CRHR1, ULK1, PPL, SLC17A2, MAP3K7CL, TELO2,
SRD5A2, TMC5, ZFP36, SLC17A5, SERHL2, TRMT61A, SLC2A4, ARHGAP25, KIR3DL3, DDX60, AKR1C4, ACR, PODNL1, PLA2G4B, GIT1, ONECUT1, ALDH3B2, HOXA3, RBM4B, ABCD1, NSUN7, COLEC10, MAPK8IP3, OR2C1, TRNAU1AP,
CCNL2, PCDHGA5, CNPY4, TNN, CYP3A7-CYP3A51P, CNKSR2, TTBK2, ZNF337, LYRM9, TNF, DNAJC17, PHYHIP, MMRN2, IRS1, GPLD1, ALAS1, TBX19, OSER1, XKR8, NAA60, LMO2, GATA3, SLC2A2, KCTD14, BRINP1,
PCLO, GAK, PIP5K1C, FICD, FASLG, GDPD5, RANBP3, PLA2G15, MASP1, LRPAP1, MC1R, EXOC6B, APOL2, TK2, ZNF768, HMGCS2, ATG4A, CCR3, KCNK12, THRB, MUC16, CLDN6, ZNF324, KRT12, SPON1,
FGF3, PYHIN1, ZNF688, TNFRSF8, FUT5, NR1I3, PF4V1, ZSCAN9, SUPT6H, SRCAP, MOCS1, ZNF623, KDM6A, BET1, MEF2C, GON4L, CFHR3, KCNB1, ENPP4, TUBA8, HSD11B1, DVL3, ST8SIA4, KIR3DL1, OR2F1,
POM121L2, DHX58, RHBDL1, MX1, MAGEH1, CENPT, OR2B2, PRKAA2, INSIG2, ADGRD2, KDM4B, STEEP1, NRXN3, PLA2G7, DMPK, RMC1, KCNJ9, CYP2J2, NOD1, ALX3, LIPC, FGA, CXCR1, PTAFR, IL22,
IFI44, CHKB, UPK2, USP4, F8, SPOCK3, IFT54, AGO1, CTXND1, BCKDK, HECTD4, RPAP2, KIR2DS2, PGPEP1, UGT2B4, TEC, FAM107A, SLC50A1, RSAD2, ZNF500, N4BP1, IL20RA, PHF1, ULBP1, SUGP1,
PSORS1C1, RIPOR2, KIR2DS4, CAMK1D, TAFAZZIN, NDST2, CYSLTR2, SLC7A10, FSTL4, LRAT, EIF4A2, HPSE2, PARD6A, VAC14, KIAA1614, BEND5, PIGT, TCEA2, PON1, TMEM265, RBCK1, TAS2R9, CDK3, CYP39A1, GPX5,
CDH6, PILRB, ABHD6, PCDHB8, CAMK2B, S1PR2, CSNK1E, NKIRAS2, TRO, MAGEA8, GRM7, ZFR2, TSPAN12, VAV1, GOLGA8N, IST1, B3GALT4, PLA2G6, KRTAP5-3, TMEM50A, CIRBP, HSF4, VTCN1, CPNE7, POLM,
SPATA17, DKK4, MSX2, RADX, FETUB, METTL22, AQP7, CAMK2G, CISH, PLEKHG6, PLGLB2, EOLA1, GNRH1, WBP1L, VPS9D1, TRHDE, RNF43, OPRK1, MMP25, NRIP2, ANKRD34C, CNGA1, CXADR, PANK4, DDB1,
TRADD, NFKBIA, MYLIP, TM7SF2, KHDC4, USP47, ZNRF2, TMPRSS5, STBD1, CPNE2, L3MBTL1, IDH3B, PTGIR, PCDHA9, GH2, PLXNC1, CATSPERB, ST8SIA5, RRAGB, ARAP1, MORN1, CELF3, ACVR1, GJA3, HLA-DRB1,
FAM110A, PELI1, IFNAR1, LRRTM2, GABRA6, UBXN6, NOTCH1, CHD6, KIF3B, FABP2, PTPRF, AADAC, CTSK, GHRH, ABCB9, ATG2A, ZNF358, SLCO3A1, ALOXE3, EFEMP2, BANP, EDC4, ZW10, ZNF548, LOC102725023,
XAF1, SCN11A, HTR2A, MGAT4C, RWDD2A, HBP1, DNAJA3, THNSL1, PRSS8, POLD4, CEP164, ACAD8, B4GALT7, MAP3K8, PAX8, TAAR2, PPFIA4, PRSS50, CYBC1, AP1M2, NFKB2, PAFAH2, INHBC, AICDA, SIGLEC7,
BCL2L2, NEBL, G6PC2, BRS3, IFT140, NLGN1, GOLGA8A, BMP7, NGFR, SLC38A4, MYO16, FABP6, NR3C2, SCPEP1, TECPR2, FGF20, NYX, QTMAN, AFM, TENM1, IL33, P2RY14, CMKLR2, PF4, CNTNAP3B,
UGT2B10, KLHL25, PCNP, SIL1, DNAH2, INA, FGF14, ZIM3, OSGIN1, ANGPTL3, ARHGEF7, ZNF157, IL10, FAM110D, STXBP3, CNTN6, CPLANE2, FGL1, B3GALT5, GYS2, GFM1, C1RL, CABP1, ZFAND3, ARHGAP9,
PUM1, PCNX2, SDK2, MAN2C1, IZUMO4, MKNK1, PLEKHM1, SLC15A1, ZNF75D, SLC22A1, OR11A1, BBS1, KDR, KCND2, OSBPL10, CELA2B, CHRM2, PLEKHF1, LRRTM4, TAS2R8, LMAN1L, H2BC11, CD160, CYTH4, FAM50B,
BLCAP, HHLA1, SHC2, RASAL1, RYR3, TLR8, AQP9, BEAN1, IL12B, CAPN11, PROZ, MC4R, TNFRSF10C, NDUFAF5, GPR137, KCNA1, MTCH1, CARD14, ST6GALNAC2, H2AC19, ATXN2, STRN4, GP6, SLC19A3, DIAPH3,
POFUT2, ITM2B, IGF1, PLPPR4, CPT2, CTAGE1, SPTBN5, ZNF79, PMVK, AJAP1, A2M, MOSPD1, MC5R, ZFHX3, ZNF706, FGGY, CLDN16, LECT2, CLDN14, GNGT1, PSKH1, TBX21, KLHL18, ALK, NPR1,
LRCH3, ID4, SEMA6A, SBSPON, CNNM1, PLTP, TMBIM1, ZNF287, BEX4, CDR2L, CYP11B1, CD86, BTN2A2, ATP6V1G2, OTC, DCSTAMP, TMEM8B, COQ6, GLT8D2, YIPF3, CDS2, OAS2, MAGEB3, ZNF362, GPR75,
GBP1, EPHA7, SHCBP1L, RAVER2, DDX27, FZD1, ACSL5, BSN, ADAMTS7, SLC22A17, MAOA, SLCO1C1, PPP4R1, IL13, ABLIM3, BBC3, NUDCD3, MYH4, EXOC7, UGGT2, CRX, FAM193A, AKAP9, FRMD4B, CAPN1,
HLA-C, PRSS21, FGF9, TBC1D17, MGRN1, PCDHGA8, ILKAP, TMEM156, IFNW1, ITSN2, PRR14, ANKRD28, HRH2, IL18BP, ACTR1B, LPA, NMBR, SRGAP2, SIGLEC9, CPLX2, SLIT3, WDR19, CRHBP, FBXW7, UGT2B28,
CACNA1C, LOC124906280, CCDC121, MAU2, CCDC92, HSD17B2, KERA, PDXDC1, CYP2A7, TRPV6, RASA2, CPSF7, SPIN2A, YEATS2, HDAC7, FAM149B1, TNFSF15, RBPJL, STK32B, GPR32, MTMR14, PALMD, NPHP1, HAUS2, UBR4

Decreased expression (471):
CCNB2, CDC20, KIF14, CDK1, PCNA, CCNA2, MAD2L1, TOP2A, TTK, MSMO1, ASPM, DCK, ANXA3, EXO1, MELK, DLGAP5, KIF11, NUSAP1, PBK, RACGAP1, DTL, PRC1, PLK1, CENPU, CDKN3,
HMGB2, TPX2, BIRC5, HJURP, MCM10, KIF23, RRM2, HMMR, SPC25, STMN1, CEP55, NEK2, FANCI, UBE2C, ELOVL6, NCAPG2, POLE2, MKI67, GINS2, PSMG1, CENPN, PTTG1, HACD3, ZWILCH, DHFR,
DEPDC1, KIF4A, CENPA, CEBPZ, ECT2, MCM6, PCLAF, CKS2, KIF18A, CDK2, SMC4, FEN1, DBF4, ATAD2, TRIP13, CDCA3, TIPIN, CDC25B, CHEK1, FBXO5, KPNA2, VRK1, CHRNA5, ZWINT, CDK4,
PARP1, SPDL1, SPAG5, NEIL3, HSPA8, ABCE1, PLK4, KIF20A, RPA3, CDC45, SHCBP1, CCNB1, TDP1, NCAPG, CENPM, OIP5, AURKA, AKR7A2, PAXIP1, RFC4, HADH, INSIG1, TACC3, MYC, EZH2,
KIF15, UCHL5, MRPS2, PTGES3, LSM3, HPRT1, USP1, ASF1B, H2AZ1, G3BP1, TMPO, RFC3, TOMM20, AGPAT5, CCT4, CDC6, RRM1, TSPAN3, SUV39H1, DNAJC9, CPAP, HNRNPF, HSPD1, UBE2S, FOXM1,
RXYLT1, ERCC6L, PARPBP, EXOSC8, RUVBL2, TMX1, PIMREG, TIMM9, NDC80, STIL, WDR12, LMNB1, NCAPH, MCM5, KIF18B, HDAC2, SKA1, CCDC59, UXT, CENPE, BRCA1, PUS7L, TK1, ANP32B, COLGALT1,
FXN, CKAP2, SGPP1, NPM1, CDC25C, GGH, TBCE, EXOC5, CHPT1, EXOSC9, SLC35F2, SNRPA, TIMM13, COQ2, AGMAT, FAM216A, CORO1C, NDC1, CDCA8, CENPF, NHERF1, POP5, POMK, MAPKAP1, NUP37,
RPL6, POLA2, TLCD3A, YEATS4, CENPI, CDC123, ITGAE, UCK2, RAN, GPHN, DONSON, BLMH, FCMR, LSM4, PRPS2, MRPL42, SIGMAR1, C1QBP, MTHFD1, ITGB3BP, CYCS, ORC6, SNRPD2, HMGCS1, TUBA1B,
GUF1, SLC25A46, MCM4, ANP32E, RIOX2, LYRM2, RUVBL1, SNRPF, NMD3, NOLC1, CCT5, PRPF4, LBR, CAPRIN1, PALS1, CHORDC1, RAI1, CCT2, SNRPD3, TARS1, WDHD1, FKBP3, ARPC5, DBR1, ICE2,
GTSE1, ENTR1, CRLF3, THAP1, CSE1L, EIF4EBP1, NDUFAF4, SSR1, ACOT9, METTL18, IPO5, TAF9B, RPS5, ANAPC15, GRSF1, DDIT4, PRDX4, SSR3, ENDOG, MTMR2, MRPL12, AGTPBP1, CRTAP, MPZL1, WAPL,
RPP30, JPT1, PPP6C, MPHOSPH9, LOC128966597, SLIRP, ADI1, GABPA, IDE, YWHAH, ENOPH1, COASY, CACYBP, POLA1, SLC7A6, MRPS33, CLIC4, LRRC59, FRS2, MTIF2, ZBTB24, TFB2M, AURKB, NOAZFP, TUBA1C,
RFC5, ARPP19, CENPS-CORT, MCM3, HAUS4, PLK2, EIF2S3, QDPR, BLM, GLRX5, RPL4, ADPRM, NCAPD3, SLC25A5, CAND1, MRPL3, HMGB3, SLC27A2, METTL8, FER, OSGEPL1, TLK1, ECHDC1, LSM2, HDDC2,
AIMP1, CPSF6, SNUPN, LSM6, PDSS1, CSTF3, UTP20, UTP3, HSPE1, SCD, COMMD8, GEMIN2, SUMF2, DEK, CDCA4, TMEM38B, RAB33B, RAB23, ARL6IP1, SUB1, ISOC1, DSN1, UAP1, SPPL2A, MAK16,
MRPL17, DUT, FIRRM, MTHFD2, VDAC3, PPID, NUDT21, HACD1, COTL1, RPL26L1, NME2, FOXD1, RPS26, GPSM2, NOC3L, NUBPL, LARP7, CDT1, TIMM23, TUBGCP4, CBX1, ST6GALNAC4, IL18, NHP2, SLC2A6,
RFC2, DCLRE1A, NNT, UBXN8, CKS1B, XPOT, EPB41L2, HSP90AA1, CALM1, RAB4A, OXCT1, KIAA0586, MYO19, STOML2, THG1L, UQCR10, SPA17, RMND1, PRMT5, DDX54, KMT5A, MCUR1, LDLR, NAA15, NUP205,
SSRP1, RPP40, IPO7, POLK, CDK6, MRPL23, HACD2, CD320, PDIA5, GCH1, RTRAF, SEH1L, LOC112694756, GDI2, GPN3, TUBG1, HSF2, HNRNPA2B1, LOC124907782, TUBB4B, CKAP5, USP13, CSNK1G3, BAG2, PPA1,
TXNDC5, OAT, HSD17B12, CNOT7, SERBP1, GNAQ, MED28, KIF20B, SH3D19, AHCTF1, HP1BP3, GTF3C4, SEMA4D, CARHSP1, SMYD2, NCBP2, FGFBP1, CDK7, EMC8, AZIN2, ELL2, MICA, LSM7, GRWD1, CISD1,
SNX6, TSNAX, NUP160, TMED2, COX5A, ANAPC1, WSB2, MRPS30, SACS, PMPCA, UBE2V2, BICD2, NSA2, ASDURF, BUB1, SET, FRG1, RPL35, NAE1, CASP7, PDS5A, BOP1, ALDH18A1, BORA, CCNC,
TIMM10B, NUP54, LEPROTL1, HNRNPAB, ECD, ABCC4, RBBP8, EPRS1, ASB7, ATP5F1C, APPL1, SYNCRIP, UBE2N, FAM20B, WDR76, GMDS, SRSF3, DHCR7, UNC119B, PTBP3, MLC1
